Organism: Homo sapiens
Source: Harmonizome dataset LINCS L1000 CMAP Signatures of Differentially Expressed Genes for Small Molecules
Set type: small molecule perturbation
Association: gene-small molecule associations by differential expression of gene following small molecule perturbation
Measurement: gene expression by L1000 assay

Increased expression (55):
- EPHX1 (epoxide hydrolase 1)
- AKR1B10 (aldo-keto reductase family 1 member B10)
- DUSP1 (dual specificity phosphatase 1)
- SELL (selectin L)
- IGL (immunoglobulin lambda locus)
- TALDO1 (transaldolase 1)
- FABP5 (fatty acid binding protein 5)
- SLC2A1 (solute carrier family 2 member 1)
- AKR1C2 (aldo-keto reductase family 1 member C2)
- NPR3 (natriuretic peptide receptor 3)
- DSP (desmoplakin)
- NAMPT (nicotinamide phosphoribosyltransferase)
- SEL1L3 (SEL1L family member 3)
- CXCL8 (C-X-C motif chemokine ligand 8)
- CD200 (CD200 molecule)
- GCLM (glutamate-cysteine ligase modifier subunit)
- AKR1C1 (aldo-keto reductase family 1 member C1)
- ME1 (malic enzyme 1)
- SLC7A11 (solute carrier family 7 member 11)
- FOSL1 (FOS like 1, AP-1 transcription factor subunit)
- AKR1C3 (aldo-keto reductase family 1 member C3)
- HMOX1 (heme oxygenase 1)
- S100A8 (S100 calcium binding protein A8)
- ALDH3A1 (aldehyde dehydrogenase 3 family member A1)
- GCLC (glutamate-cysteine ligase catalytic subunit)
- 1060P11.3
- PLOD2 (procollagen-lysine,2-oxoglutarate 5-dioxygenase 2)
- CTSB (cathepsin B)
- F2RL1 (F2R like trypsin receptor 1)
- ABCC1 (ATP binding cassette subfamily C member 1 (ABCC1 blood group))
- VCAM1 (vascular cell adhesion molecule 1)
- ABCB6 (ATP binding cassette subfamily B member 6 (LAN blood group))
- ADM (adrenomedullin)
- IMPA2 (inositol monophosphatase 2)
- STC2 (stanniocalcin 2)
- PLS3 (plastin 3)
- TPD52L1 (TPD52 like 1)
- PHACTR2 (phosphatase and actin regulator 2)
- NQO1 (NAD(P)H quinone dehydrogenase 1)
- PERP (p53 apoptosis effector related to PMP22)
- CBR3 (carbonyl reductase 3)
- TXNRD1 (thioredoxin reductase 1)
- NRCAM (neuronal cell adhesion molecule)
- PIR (pirin)
- FTH1 (ferritin heavy chain 1)
- PGD (phosphogluconate dehydrogenase)
- CD69 (CD69 molecule)
- HACD1 (3-hydroxyacyl-CoA dehydratase 1)
- TRBC1 (T cell receptor beta constant 1)
- TRIM16 (tripartite motif containing 16)
- MAP7 (microtubule associated protein 7)
- TKT (transketolase)
- PDLIM5 (PDZ and LIM domain 5)
- TM4SF1 (transmembrane 4 L six family member 1)
- TMEM158 (transmembrane protein 158)

Decreased expression (19):
CCND2 TMEM100 SPINK1 RIN2 TKTL1 EPB41L3 THAP11 HNMT NAT1 XIST MAP4K4 TIMP1 HES1 PLAT CCL20 PDZK1IP1 LGALS3BP CYP3A5 LCN2

Gene set: BRD-K91781484_-666_MCF7_6.0_h_10.0_um
